Perturbed factor: HIF1A (DataSet_01_86)
Organism: Homo sapiens
Source: KnockTF
Method: differential expression after knockdown or knockout of a transcription factor or cofactor; direction is not given

Most changed genes, in the source's order (500):
GJA1 COXFA4L2 CA9 TMEM45A UBA1 LOX AKR1B10 RNF183 PFKFB4 LOC154761 UBL7 GPR146 IGFBP3 POFUT4 CCN5 PPFIA4 HMOX1 TXNDC12 ALDOC HCG4 ENO2 GBE1 SPAG4 EGLN3 MPZL3
HIF1A DPYSL4 BNIP3L FAM13A MICB SLC25A33 SCNN1B NOL3 BNIP3 PDK1 PPP1R3E UPK1A SFXN3 ANGPTL4 RBPMS2 ATP11C ZNF404 CEP57 TMEM158 TRIT1 PHLPP2 S100A4 YRDC FAM162A KCTD11
INSIG2 ELOVL2 ARNT AGPAT5 MPV17 CLNS1A KRTDAP SMAD9 ZNF395 PGM1 ADM ZNF367 PPM1E ANKRD37 FAM117B H4C8 SAMTOR MMEL1 RNASE4 EGLN1 CENPV S1PR3 LRP4 RBPJ TET1
GYS1 BIK REEP1 RABGAP1 ANKZF1 SLC45A3 LOC93622 PFKFB3 C8orf58 SYTL2 STC1 CYP1A1 EMP3 ANG GNPDA1 DNAJB2 ZCCHC24 CORO1A GCH1 TMEM138 POR INHBE PGRMC2 WDR54 PPP1R3C
CHAC2 LOXL2 RPIA DICER1 TAF5 DUSP2 SH3GL3 VLDLR CASTOR1 GBA2 EMILIN3 ZNF652 TP53INP1 SLC30A1 PLXNB3 UTP15 CFAP251 JDP2 USP31 POLR1F SLC30A7 GPAT3 PLIN2 P4HA1 MXI1
NUDT13 UBE4A TSEN2 LSG1 MON1A HIPK3 PAQR3 CPOX LYAR PDGFB ATP2C1 ZNF30 PIGW HINT2 CHUK SAP30 TMTC2 BLMH CRACD BAG2 PPRC1 RRS1 SHISA2 CAV1 FANK1
ABCA2 ELOVL4 HSPBAP1 ENTPD7 LRP12 HOXA13 CKB TTL CCL28 ZNF354A SLC20A1 ADAT1 GLRX CEMIP2 GAN BUD13 TAF1A AHNAK2 TPK1 FRYL GJB2 BST2 MFHAS1 MOCOS HAS3
HSPH1 SLC26A2 DLX1 PRELID2 ATP13A3 HYCC1 FRK LPGAT1 POLR3K GPATCH4 NOL6 TOR3A TAF9B LYSMD2 RPP40 SLC5A6 IFI6 TWNK MPI ERCC4 FKBP5 EFNA3 CALHM6 CXCR4 SLC29A1
ASCL2 SRD5A1 SIPA1L2 CD2AP URB2 COXFA4L3 RNF208 ULK1 SOAT1 SETD7 WSB1 E2F5 HCFC1R1 TOR2A NUS1 LTV1 CUL4B QRSL1 NEBL AIFM2 L1CAM LSM10 SPRR1A LRP8 GPR27
BCKDK FBXL8 PRSS53 WDR77 PLEKHA2 DCTN4 PIP4P2 ATP6V0A2 CCDC86 TMEM139 GCLM CHN1 HACL2 S100A7 SPAG1 KITLG DOK3 PAM MTRR RIOX1 FAM241A NFKB2 DNAJB6 SLC24A3 IDH3A
MLLT3 EPDR1 RFK PAK1IP1 MYB ZNF778 SLC45A4 FDX1 LONRF2 TP63 ZYG11A ERO1A ARLN RTN4IP1 SACK1B LRP1 CCND3 FOXD1 CAMK2N1 SSX2IP HK2 VEGFB RAB11FIP1 PNPT1 GFM1
CFAP96 ARG2 PPP1R13L RCL1 CSRP2 NAB1 NOP16 PRPS1 IFT70A CROT CXCL12 NCKIPSD CSTPP1 AKR1C1 SLC45A1 LY6D KCTD12 RRP15 PLAGL2 E2F3 ST8SIA4 LARGE2 KDM4B NOP2 RIOK1
SNN FYN PRPF8 GLIPR1 N4BP3 TSEN15 CAD RIN2 MAK16 SH2B2 ADRB1 BTG2 BCL2L11 TRMT6 TTC13 AMD1 HMG20A MUC1 KDM4C CYFIP2 ATXN1 IRF7 WDR4 NARF FAM110C
SLC36A1 ARRDC4 OPA1 ABHD15 DPCD KICS2 ADCY9 DHX33 FUT9 SACM1L MAML3 FANCE B4GALT1 DDX41 MCM3 CITED2 VEGFC ZNF292 ACER3 EHD2 DDX21 SOX12 ASB13 ZBTB25 MPRIP
PRKAG2 SLC2A1 MRPL4 RBM24 PDAP1 TPRG1L AAGAB PDCD10 ARL6IP6 MSX1 TFF3 NDRG1 CHRNA5 SCFD2 PPARGC1B TRIM29 TGM2 SLC25A32 ORAI1 TMEM33 SGK1 PDZD8 PACSIN1 LBR SIX2
PDCD2L NXT1 RSBN1 DHRS13 RGMB DARS1 SLC29A4 FUT3 BSPRY KRT15 KLHL23 RTN4RL1 HTRA1 LINC01588 SLC25A44 JPH1 CHKA B3GNT4 DEGS2 MTMR1 DDX10 ETNK2 ERI1 VCL DIPK2A
SGPP1 POGLUT2 AHNAK THAP8 SLC7A6 CMPK2 IGSF10 COQ10B MICALL1 SLC48A1 POU2F1 ZNF511 PRR15L DSE PUM3 ACBD5 ASPRV1 LOXL1 DNMT3B IL6R EIF2B3 C3orf52 MICAL2 VKORC1 RILPL2
GDPD3 PLOD2 YEATS2 SOCS2 SLC39A11 DHRS2 B4GALT5 SEL1L3 TMPRSS3 MALL LGALS8 PTOV1 CHCHD10 PPARG UBTD2 FRS2 TMEM107 E2F2 TMEM201 OBSL1 SRM ABCA5 HMGCS1 RRAGD TIPARP
E2F6 PITX1 CLIC3 LCP1 KRT23 SLC16A9 LPP MPPED2 NOC3L RRP1B KLF11 M6PR ZNF12 ANKRD34A USP38 DMXL1 POLR1G MTR GYG1 KBTBD6 ERN1 KIF3B PDK3 CALCOCO1 ELL2
RTN4R SLC38A9 DOLK RRN3P1 ZNF670 HIPK1 MAP3K3 TNFAIP2 CHRAC1 FEM1C MXD1 POLR1C FXYD4 PDXK SPRR1B PIP5KL1 CA5B FAABTP SLC35C1 PABIR2 PWP2 RRP9 JMY TFPI2 LONRF1
